Organism: Homo sapiens
Source: Enrichr library LINCS L1000 Chem Pert
Set type: genes differentially expressed after treatment with a drug or compound
Resource: https://clue.io/

Up-regulated or higher (130):
EPAS1 BMP3 HUNK CD163 HUS1 DDX31 GAPDH LMX1B ZC3H7B PTMA AAK1 COL1A1 CTBP2 APEH LSM14A LOC145678 TAX1BP1 TCF12 BTF3P11 TANC2 INF2 ARHGEF3 PTGES CAST TANK
ABCA4 KCNQ2 AKR1C2 NPC1 PRNP IL22RA1 MGRN1 C2CD5 CHMP4A NOTCH1 CYP2R1 PID1 KIF17 ABI3BP ADAMTS8 ETV2 CAPRIN1 ALOX5AP CLCNKB ACSF2 PTK2B PRDM2 CORIN NPRL3 KCNN4
RARB ZSCAN5A OGFRL1 ANK1 CCL25 JPT2 LMO4 ABCA6 KHDRBS1 WASHC3 PHKB TLCD3A HSD17B11 MRM1 CA14 BIRC2 KIF1C KDM4B CPD MAP4K5 KAZN ANP32A CAPN10 ATP6V0A2 PPFIBP1
CEP72 EFCAB11 HLF SPAG1 SIRT3 KIF15 ABCA5 ZNF148 LHFPL6 HNF4G DNMT3L HEMK1 ITGA4 ATP2A3 EIF3M TRIM13 PLXNB2 IFT122 PIGF EPN2 STX1A ABI2 CBLL1 JUND PIN1P1
PCDH7 PSMF1 CCDC91 FSCN1 ASMT PRKAG2 F3 GPR22 XK CARMIL1 HBS1L FAM53C ATP6V0E1 NOS3 CEP76 CH25H SRCAP NRF1 ATP6V0A1 ATP1A1 TBC1D1 CDH3 ZSWIM1 KLF3-AS1 AP1S1
ST8SIA3 VWA7 DYNC2LI1 ATF5 NRG1

Down-regulated or lower (76):
- ABCA2 (ATP binding cassette subfamily A member 2)
- ABCC3 (ATP binding cassette subfamily C member 3)
- ACSBG1 (acyl-CoA synthetase bubblegum family member 1)
- ADAM3A (ADAM metallopeptidase domain 3A (pseudogene))
- ADGRB3 (adhesion G protein-coupled receptor B3)
- ADGRE3 (adhesion G protein-coupled receptor E3)
- AIMP2 (aminoacyl tRNA synthetase complex interacting multifunctional protein 2)
- ANKHD1 (ankyrin repeat and KH domain containing 1)
- AOX1 (aldehyde oxidase 1)
- APBB2 (amyloid beta precursor protein binding family B member 2)
- ASPH (aspartate beta-hydroxylase)
- ATP5MJ (ATP synthase membrane subunit j)
- ATP6V1D (ATPase H+ transporting V1 subunit D)
- B3GALT1 (beta-1,3-galactosyltransferase 1)
- BCLAF1 (BCL2 associated transcription factor 1)
- BECN1 (beclin 1)
- BGN (biglycan)
- BMP1 (bone morphogenetic protein 1)
- BRF2 (BRF2 general transcription factor IIIB subunit)
- CALR (calreticulin)
- CANT1 (calcium activated nucleotidase 1)
- CEACAM5 (CEA cell adhesion molecule 5)
- CEND1 (cell cycle exit and neuronal differentiation 1)
- CHL1 (cell adhesion molecule L1 like)
- CHST3 (carbohydrate sulfotransferase 3)
- CNOT4 (CCR4-NOT transcription complex subunit 4)
- COL10A1 (collagen type X alpha 1 chain)
- COPB2 (coat protein complex I subunit beta 2)
- CTNNA1 (catenin alpha 1)
- CYP2A7 (cytochrome P450 family 2 subfamily A member 7)
- DEGS1 (delta 4-desaturase, sphingolipid 1)
- DLK2 (delta like non-canonical Notch ligand 2)
- DNAH3 (dynein axonemal heavy chain 3)
- EED (embryonic ectoderm development)
- EHD1 (EH domain containing 1)
- FDFT1 (farnesyl-diphosphate farnesyltransferase 1)
- FLAD1 (flavin adenine dinucleotide synthetase 1)
- GABRG2 (gamma-aminobutyric acid type A receptor subunit gamma2)
- GABRR2 (gamma-aminobutyric acid type A receptor subunit rho2)
- GALE (UDP-galactose-4-epimerase)
- GMIP (GEM interacting protein)
- GNPDA1 (glucosamine-6-phosphate deaminase 1)
- GPATCH8 (G-patch domain containing 8)
- GPX7 (glutathione peroxidase 7)
- GTF2E2 (general transcription factor IIE subunit 2)
- HAND2 (heart and neural crest derivatives expressed 2)
- HCN2 (hyperpolarization activated cyclic nucleotide gated potassium and sodium channel 2)
- HLA-DRA (major histocompatibility complex, class II, DR alpha)
- IKBKE (inhibitor of nuclear factor kappa B kinase subunit epsilon)
- LAMA3 (laminin subunit alpha 3)
- LPGAT1 (lysophosphatidylglycerol acyltransferase 1)
- MELK (maternal embryonic leucine zipper kinase)
- NRAS (NRAS proto-oncogene, GTPase)
- PIN1 (peptidylprolyl cis/trans isomerase, NIMA-interacting 1)
- PLXNA1 (plexin A1)
- PPWD1 (peptidylprolyl isomerase domain and WD repeat containing 1)
- RAC2 (Rac family small GTPase 2)
- SATB1 (SATB homeobox 1)
- SGCB (sarcoglycan beta)
- SMC4 (structural maintenance of chromosomes 4)
- SNHG20 (small nucleolar RNA host gene 20)
- SOX11 (SRY-box transcription factor 11)
- SPP1 (secreted phosphoprotein 1)
- STAT5B (signal transducer and activator of transcription 5B)
- TGFBR2 (transforming growth factor beta receptor 2)
- TMCO1 (transmembrane and coiled-coil domains 1)
- XBP1 (X-box binding protein 1)
- ZNF10 (zinc finger protein 10)
- ZNF839 (zinc finger protein 839)
- ZNF84 (zinc finger protein 84)
- ZNF93 (zinc finger protein 93)
- ZNHIT1 (zinc finger HIT-type containing 1)
- ZNRF4 (zinc and ring finger 4)
- ZP2 (zona pellucida glycoprotein 2)
- ZPBP (zona pellucida binding protein)
- ZRSR2 (zinc finger CCCH-type, RNA binding motif and serine/arginine rich 2)

Gene set: CPC018 A549 24H-arp 101-10.0
